CPC006 HA1E 24H-hdac6 inhibitor isox-10.0
Homo sapiens, Enrichr library LINCS L1000 Chem Pert

Set type: genes differentially expressed after treatment with a drug or compound
Resource: https://clue.io/

Up-regulated or higher (206):
COPS7B, PRDX6, CASKIN2, ACAA2, GNA14, FBXO24, TP53BP1, NFIB, ALMS1, MTF2, PPM1G, ANK1, DDX27, STUM, ACO2, LDLRAP1, ELP3, TEDC2, TLR5, CCHCR1, KAT2B, ALPG, DPT, ESR1, CD8B,
CCR9, ACVRL1, IL16, ERBB3, CARD10, C1QA, LEPR, PKP3, IMPG1, HMGXB4, FOSL2, NRXN3, IQGAP1, ENPP1, EPHA3, BASP1, CMAS, PRAMEF11, CAPG, CDO1, ATP6V0A2, FERMT2, BRD4, CAPRIN1, AP1S1,
CCDC86, CCNA2, COL1A1, ALDH3A1, CDS2, BCAT2, MLLT11, ASIP, RHOV, CCNA1, NPHS2, NR3C1, PMAIP1, AHCYL2, TRIM2, C1QB, TGOLN2, ABCA1, TCP1, PDE3B, GRIN1, ACVR2B, ERG, AMDHD2, GCLC,
NPAS2, HDGFL3, C6orf120, APIP, DCTN5, BNC2, HLA-DRA, ARSD, CACNA1D, ALDH7A1, RAB3GAP2, ELK1, AKAP13, FERMT1, CCDC144A, AGL, EPB41L1, PTK2B, DST, PRKD3, FOXN3, ATP9A, ACLY, MISP, SYNGR3,
CYP1B1, EDNRA, EFNB2, CD4, RMC1, CASP1, FBXL12, EDA, HSPH1, GGA2, ACOT9, IL25, EI24, CCND2, CINP, PTMA, HDAC6, CCKBR, GK, ADAM17, ARTN, TDRD3, MEIS3P1, GHR, VCAM1,
CREG1, CNOT4, ANKRA2, KCNA2, FZD10, FAS, RETREG2, UBE2C, CDC14B, WASHC3, NUP160, KLHL26, CA4, PCM1, SEPTIN6, ITGA8, ENDOU, GOLGB1, P4HA2, APLP1, MAGEA8, AOX1, ARFGEF1, ANKRD12, ADCY9,
HSPA4, ADAMTS7, TAOK2, AURKA, MCTP1, ALDOB, C2CD2L, LAP3, DNAH3, CAPNS1, CES2, DLEC1, EPCAM, NRSN2, FASTKD5, RASA1, COPZ1, NR0B1, DCUN1D4, TMEM230, LAMA1, NBR1, PLS1, LAMA3, AKAP9,
MTERF3, CHERP, DSTNP2, GAL, AP1S2, TCTA, LHX1, APBB2, DR1, CLEC4A, ITSN1, CLCN7, DCAF11, SPAG7, BRCA2, CPOX, GP2, NCK1, DRD1, NR0B2, KIF18B, PRSS53, APMAP, PSMG1, PLAAT2,
CALU, COPS8, GRM1, PROS1, AP3S2, APLNR

Down-regulated or lower (182):
COA1, COL8A1, CALY, PTGDR, TSPAN3, HILPDA, PTGS1, RPN1, PTK2B, CYFIP2, JPT2, HBB, NUDT2, GABRR2, CDC14A, LDB3, CROCC, GPRASP1, CD7, MYL9, TUBB6, AARSD1, ALMS1, GAS2, CCL17,
ACVR1, GMNN, KXD1, DCK, ASB9, ATP6V1D, EIF3M, ACTR5, C2CD2, KIFBP, SIKE1, PCLAF, ATRX, ADCY2, OXCT1, RTL10, CACNA1G, ASGR1, KNL1, CHRNA4, PGGT1B, CTNND1, ERBIN, EPRS1, DAXX,
GALE, TOP2A, C3, AJAP1, ZNF768, FOXI1, PPP2R3C, PPARG, PTGES, USB1, C22orf31, CD40, AIMP2, TOX4, GJA5, IFNAR2, DNAH17, PUM2, F3, RFX5, ATF4, SHB, HEG1, FAM13A, DSCR4,
NTRK2, IL1A, PRDX6, PPP1R13B, RPA3, FXYD7, MYBL2, ABL2, MTDH, ACTN2, MVB12B, DCUN1D4, GMIP, XBP1, ADAMTS9, ADAT1, EIF4A1, DUSP4, ASB1, AP3D1, PTPN1, ITGA6, SLC25A46, DPYD, CISD1,
ABCB6, SIRT5, PSMC6, CMKLR1, H2AC8, HAX1, RFNG, CALML3, GORASP2, CADM4, BIN1, DCAF8, AAK1, BOP1, APOBEC3G, GHITM, DIAPH2-AS1, HHEX, WDR83OS, FKBP1A, CRTAP, PRB1, TMPRSS3, FGF18, CD84,
IGFALS, EPHA3, ACTN4, PIGB, HSD17B11, DRAM1, LYRM1, PTGER4, PVRIG, DHRS2, RBM48, C1orf56, ADGRE3, DMAC2L, CHD7, GH1, DSCC1, IL21R, BCLAF1, RGS2, ACSL5, CYLD, NUP133, FOXF1, DNAJC6,
AMD1, RFC2, DACH1, CYP1A1, C8A, AASDHPPT, CHRNA6, NOSIP, DNAJC12, PSMD9, APAF1, LOXL3, CD52, COL10A1, HROB, SLC19A4P, ACTR2, MYO1F, COL11A1, APC2, VPS72, CDV3, ALDH3B1, HLA-DMA, TXNL4A,
BRD4, CALML4, FTSJ1, CAMK2G, BUB1B, ARID5B, CDKN1C
